Gene list: GSE184902 3 V 1 ADIPONECTIN MOUSE
Species: Mus musculus
Database: Enrichr library RummaGEO DrugPerturbations 2025
Study: GSE184902
Set type: genes differentially expressed after treatment with a drug or compound
Resource: https://rummageo.com/

Up-regulated or higher (266):
Axdnd1 KIAA2012 Atp10a Polr3k Rnase12 Cd81 Bcl3 Mindy2 Map1lc3a Lmo1 Atf3 Ccnb2 Lgals3bp Serpinf2 Myo1d Aif1 Amdhd2 Slc25a12 Frem1 Tmem176b Stat2 C3ar1 Cyth4 Adgre1 Nedd4l
Ctsb Atp7b Ctss Apbb1ip Ctsk Socs3 Cebpd C1qa Laptm5 Helb Chrna3 Skap2 Id2 Rab33b Clec7a Prelid2 Cenpa Blacat1 Slc6a20b Daam1 ZNF7 R3hcc1l Zdhhc23 Mmd Osmr
Rgl1 Prps1 Cd180 Ppp1r1b Nlrc5 Nuggc Kcnab1 Rnf144b Cx3cr1 Tex2 Parp3 Tmed6 Fuom Akr1e1 Adra1d Grhpr Prc1 Azin1 Jak3 Wnt5b Ccdc194 Scnn1g Plin2 Tsc22d4 Cd68
Sting1 Tmcc3 Dok4 Mapkapk2 Lman1 Tent5c Pld3 Usp3 Cd37 Cenpf Gaa Flot1 Sgsm2 Man2b1 Snx10 Hmox1 Stat1 Susd1 Ccl5 Bhlha15 Rnf38 Pbxip1 Ly9 Cdkl5 Ikbip
Igfbp7 Adissp Rell1 Ciapin1 Tmem176a Cdh26 Cd52 Ubr3 Agr2 Hat1 Ntrk1 Nlgn3 Gsk3b Cd22 Rasal3 Cst7 Map3k1 Chrd CYP21A2 Atp1a1 Lalba Wfdc3 Hscb Hspb6 Ccdc69
Siae Dpy19l3 C1qb Madcam1 Cd14 Thpo Heg1 ZNF251 Gpr143 Esr1 Csf1 Plscr2 Vit Rpn2 Hexb Shb Tmem237 Ift57 Fam186b P3h3 Thbs1 Cenpe Pik3cg Ppp6r1 Clu
Pdlim3 Tecpr2 Pcolce Npl Ctsa Pgk1 Pdk3 Trmt2a Havcr2 Mab21l3 Celsr2 Sorl1 Rgma Chchd6 Clec5a Ifnar2 Gan Myo1f Oat Plin4 Selplg Aard Cd9 Ptprc Adam7
Sulf2 Cfi Tyrobp Piezo1 Thumpd3 Slc37a2 Angpt1 Pnpo Sh3pxd2b Osbpl10 Rassf10 Irs1 Chrnb4 Antxr2 Tnfrsf1a Mgst3 Cd33 Trem2 Atp8b3 Map3k4 Armc9 Naprt Nckap1l Itgb2 Cdca3
Sla Irf9 Thg1l Slc5a11 Inhbb Slc39a14 Pdk1 Pdcd5 Lemd1 Vav1 Lad1 Pgf Naa35 Cd53 Kif11 Cfap210 Scgb1c1 Shbg Mki67 Pfn2 Ube2c Kif20a Sord Gprc5c Rock2
Il6st Rfx2 Wdfy4 Stat3 Rap1b Soat1 Aanat Fcrl2 C1qc P2ry13 Myo5b Lpo Fbxo24 Slc15a3 Smim3 Ly86 Rad21 Casp3 Odc1 Dcps Timm10b Csf3r Smarca2 Nol3 Lrrc52
E2f6 Nup62cl C1rl Pitrm1 Hmmr Aspm Dhx32 Carmil1 Sbno2 Ptpn2 Ncaph Tmem86a Arid5a Tnc Fcer1g B4galnt3

Down-regulated or lower (220):
Lbh, Meak7, Cntnap2, Gys2, Mvd, Fabp1, Slc22a8, Cyp51, Nsdhl, L3hypdh, Dbndd2, Aldh1l1, Spry4, Vipr2, Ppp1r16a, Slmap, S100pbp, Deptor, Hpx, Pltp, Asic2, Arhgap35, Adamtsl4, Rpl3, Ptprm,
Gnal, Pmm1, Slc2a1, Fam168b, Ttll3, B4galt1, Sv2b, Sqle, Tspan7, Or2d2, Mfsd2a, Tcfl5, Tff3, Sipa1l3, Fga, Itih4, Crb2, Bmp2, Slc38a1, Mboat7, Glul, Mt3, Ptges, Bcr, Wipi1,
Pip4k2c, Mthfr, Pcsk5, Cry1, Adipor1, Pxn, B4gat1, Ing1, F12, Rmnd5a, Kng1, Ptges2, Septin8, Scarb1, Hspa8, Slc6a13, Itpk1, Alb, Rab11fip4, Elovl6, Col8a2, Otc, Wnk4, Aldob, Azin2,
Apcs, Etv5, Ccnjl, Chka, Tom1l2, Ahsg, Shisal1, Upk3b, Gnao1, Ak2, Serpinc1, Bmp4, Insig1, Myrf, Hapln3, Slc5a5, Hsd17b7, Ramp2, Mpp2, Proc, Prkag3, Mical1, Map6d1, Ehd3, Ccnd1,
Wfikkn2, Tm7sf2, Rnf14, Slco1c1, Sptssa, Btbd10, Il25, Pcyt2, Slc16a6, Hemgn, Tafa3, Apoa1, Plxnb1, Apom, Kctd2, Nog, Tnfaip2, Nat8l, Paqr7, Fads2, Sema4a, Fasn, Loxl4, Gsg1l, Tenm4,
Rnf24, Cpb2, Aplp1, Nt5e, Rd3l, Bmp6, Tob1, Idi1, Plekha7, Rnf145, Tdrd9, Gc, Stat5b, Septin4, Fgb, Enpp2, Dzip1, Rab39a, Srd5a1, Fam184a, Pgp, Dnai2, Hmgcs1, Dhrs3, Tmem97,
Srebf2, Ide, Zfp691, Cpa2, Ptch1, Cmtm4, St3gal3, Ubl3, Cldn10, Ank, Stox1, Dnaja1, Msmo1, Tmem185a, Irs2, Kif13a, Scube3, Nos1, Six3, S100a8, Emc8, Bdnf, Afp, Fscn1, Slc6a6,
Lrat, Sec14l2, Fgg, Dao, Gnai1, Htr3a, Slc43a2, Peli2, Itih1, Ptgis, Etv4, Lrtm2, Spry2, Lim2, Fgfbp3, Rasl11a, Fads1, Kcna2, Cep128, S100a9, Slc16a14, Ffar2, Gpr135, Lgi1, Nuak2,
Apoh, Cdip1, Acsl6, Vegfa, Fdft1, Olfm1, Rtn1, Oga, Ca10, Dynll2, Fcho1, Hsdl1, Slc24a1, Nlk, Hpd, Eif4g3, Chp2, Itgb3, Galnt4, Rbp4
